BRD-K05804044_AZ-628_A549_24_h_3.33_um
Homo sapiens, Harmonizome dataset LINCS L1000 CMAP Signatures of Differentially Expressed Genes for Small Molecules

Set type: small molecule perturbation
Association: gene-small molecule associations by differential expression of gene following small molecule perturbation
Measurement: gene expression by L1000 assay

Increased expression (11):
PALLD PXDN SRGN VAV3 GADD45B SERPINE1 1060P11.3 PDGFA NREP LTBP2 JUN

Decreased expression (8):
AREG, ARHGEF2, CXCL5, NR2F1, PRKCH, RGS2, ST3GAL5, TSPAN8
